# CHUK knockdown 96h MCF7

Organism: Homo sapiens
Source: Enrichr library L1000 Kinase and GPCR Perturbations
Set type: genes differentially expressed after knockdown, knockout, mutation or overexpression of the named gene
Resource: https://clue.io/

Up-regulated or higher (300):
AANAT, ACTR5, ADAMTS8, ADGRV1, AIPL1, AKAP5, AMBRA1, ANO2, AP4E1, ARHGAP1, ARHGAP28, ARPP21, ATF7IP, ATG12, ATG13, ATG9A, ATXN3L, AVPR1A, BRD7P3, C8orf44, CACNG3, CAMK1D, CBY1, CCDC30, CCNK,
CDH9, CEP104, CER1, CERNA1, CHRNB3, CHRNB4, CMKLR2, CNOT4, CNPY4, COL19A1, COL4A6, CPLANE1, CRX, CSHL1, CTAGE11P, CYLC1, CYLC2, CYP2R1, DBT, DIAPH3, DKKL1, DLGAP2, DLX4, DOCK5, DRD1,
DRD5, DVL2, EDA, EFHC2, EHD2, EIF1, EPB41L4A, ERCC4, ETNK2, FAABTP, FAM13C, FAM224A, FCGR1A, FEZF2, FFAR3, FGF16, FLJ20712, FMO6P, FSTL4, GABRA3, GABRG3, GAD2, GAPDH, GCM2, GFOD3P,
GH2, GJA9, GLRA1, GNAT2, GNL3L, GNRHR, GPR12, GPR135, GPX5, GRIP1, GRM5, GRM8, GUCY2F, H1-5, H2BC13, H2BC14, H2BC15, H2BC3, H3C11, H4C4, HCN4, HMGB1, HP1BP3, HPCA, HR44,
HRH4, HTR1B, HTR1F, HTR3B, IDH1, IFNA2, IFNA5, IL10, IL17A, IL2, IL26, INTS14, IRAK4, IRGC, KCNA2, KCNC2, KCNG1, KCNH6, KCNJ4, KCNMB2, KCNV1, KHDRBS2, KLHL35, KMT2D, KNL1,
KRT19P2, LATS1, LCOR, LINC00588, LINC01587, LMOD1, LOC100093698, LOC100127886, LOC100130354, LOC100505870, LOC100505960, LOC100507164, LPCAT3, LTB4R2, MAML3, MAP1A, MBNL3, MC5R, MCPH1, MGAT5, MLLT10, MLNR, MORC1, MPIG6B, MPL,
MRPL20, MSH3, MTMR3, MTMR7, MTOR, MYO3A, MYO7B, NAA40, NAG18, NCKIPSD, NDST3, NF2, NPVF, NR2C2, NSUN7, OCRL, OR10H2, OR11A1, OR1A2, OR2B2, OR2F2, OR2J2, OR2J3, OR2W1, OR7A10,
OR7C2, P2RY1, PAPOLB, PCDH11X, PDE12, PDE6C, PDYN, PEF1, PEX5L, PHF14, PIK3C2G, PITPNM3, PKD2, PKD2L2, PMFBP1, POU6F2, PPBPP2, PPIA, PRR14L, PVT1, PYGO1, RAG2, RASAL2, RAVER2, RBMXL2,
RCVRN, REPS1, RNF17, ROM1, RPL12, RPL13A, RPL7, RPS14, RPS16, RPS28, RPS2P45, RPS6, S1PR2, SBNO1, SCAI, SCAND2P, SCN10A, SCN11A, SCRT1, SEC14L4, SENP3, SEZ6L, SIRT3, SKIL, SLC25A21,
SLC25A6, SLC7A4, SLC9A3, SMAD5-AS1, SMG1, SMIM2, SP4, SPO11, SPR, SRC, SSTR2, ST8SIA3, STAMBPL1, STRN4, SUOX, SYNJ2, TAPT1, TAS2R10, TAS2R13, TAS2R16, TBR1, TBX4, TECTA, TEX15, TIAL1,
TMEM39B, TMEM74B, TRHR, TRMT44, TRPC4, TRPC5, TRPM1, TSKS, TTPAL, UBC, UBOX5, UBR4, ULK4, UPK1A, USH2A, USP29, USP7, VPS53, VWA7, WNT2B, XCR1, YWHAH-AS1, ZBTB40, ZFP64, ZIC4,
ZKSCAN8, ZNF134, ZNF154, ZNF157, ZNF197, ZNF214, ZNF221, ZNF224, ZNF234, ZNF280B, ZNF287, ZNF345, ZNF44, ZNF460, ZNF549, ZNF576, ZNF614, ZNF695, ZNF701, ZNF749, ZNF780B, ZNF8, ZNF80, ZNF81, ZNF813

Down-regulated or lower (300):
MYCNOS, NR5A2, TRDN, CDC5L, ADAM22, CYSLTR1, RGS6, HTR1D, OSBPL7, CTNNA3, PDE11A, LOC282997, BLTP1, HOXA2, FAM215A, PIWIL2, CCAR2, CMKLR1, KYAT1, TUBAL3, CASQ1, GNB3, TDRD3, IARS2, TAFAZZIN,
TRPC3, LENEP, MUTYH, TOM1L2, NRAP, ANKRD34C, RECQL5, GDNF, CACNA1F, SLC34A1, B3GALT1, TEX13B, TPT1, AKIRIN2-AS1, SCN5A, ATP1B4, FN3K, FEZ2, TRBV10-2, TMEM151B, CCDC144A, GSN-AS1, PLCB2, USP2, TEX28,
CCDC57, DKFZP434A062, UCP1, DAO, SIRT5, PRDM5, ZFHX2, ANKRD40CL, GUCY2C, SQSTM1, HRC, DUSP13B, CENPO, FBXO40, IL9R, TCAP, CDON, TUBA8, PCDHGB5, SLC17A4, SYPL1, ZNF710, EFR3B, ACADS, CLEC1A,
WDR4, ENOPH1, SFRP5, REST, KIF25, GRM1, ICA1, SGCD, BFSP2, BTF3, TUBA4B, SYNPO2L, URB1, DNAJA4, INSL6, SLC28A2, CACFD1, UCP3, RPL13, LDB3, ATF6B, CCZ1, REM1, VPS13A, APOBEC2,
LOC100131825, CACNG2, CHST5, POFUT2, CFAP410, HRH2, ZC3H7B, NHLH1, FAM66D, SEMA6C, UTP18, BCL2L11, PHLPP2, SPTB, CSF1, SGCA, PDPR, SOX30, BRF1, TAAR3P, KISS1, ARHGEF15, VWA8, ZBTB7B, DNAI2,
MAG, INSL5, DIPK2B, KRT36, IGF2R, RBP3, MIR600HG, RNF6, TNK2, OR7E19P, PRY, HNRNPH3, LLGL1, S100A5, CPNE3, AMBN, SCN4A, GNL2, HRH3, CLCN1, STX7, CATSPERZ, IFNA10, MYOZ3, HES2,
DOCK9, DOC2B, SLC43A1, MBP, P2RY4, PNMA3, RSBN1, FOXP3, TLX1, MBTPS2, MYL3, ACOT11, RABL6, STEAP1B, GBX2, ATXN7L1, SPMAP2, AMELY, RPS7, ADAM20, ALDOAP2, ASIC4, RBM19, CAPN3, TIMM17B,
NDOR1, PPEF2, PSMD5, N4BP2L2-IT2, COLQ, KCNJ9, GSTT4, MTHFR, MYL11, MAP3K10, GJC2, CROCCP3, FKBP8, CHRNA2, DHDDS, CYP2A13, STAB2, NCR2, LOC100507284, FAM182B, ACHE, ACTN2, MEP1A, CACNA1S, PSORS1C1,
E2F4, EML2, MYF6, GRIP2, ANKRD26, INTS3, KRT83, CACNG1, ATP2A1, TPM3, RPL3L, PYGM, HTR5A, PLA2G4C, INE1, ZSWIM1, CAV3, PRKACA, ANK1, SNX29, RAD51B, PPP1R17, EXD3, GJA8, FAM153A,
CCDC33, TFAP4, P2RX2, PSG1, TUBA1C, IGLV6-57, GPR137, LRRC37BP1, TNNT3, HDAC11, GJB4, TRMO, MYH6, PCDHGC3, MCF2L-AS1, ONECUT1, ASIC3, ASIC2, BUD31, PRDM1, CASR, ARR3, MYF5, PPIF, SIRPG,
IHH, ACD, PFKFB1, BCAP29, TRIM15, TUBB7P, MNMIP1, COX6A2, APOL5, RRN3P1, TP53BP2, GRK2, HABP4, ZNF484, OPRL1, IGHG1, OR7E87P, TAS2R8, CEP41, PPP1R3A, IDI2-AS1, CACNB1, HS3ST3B1, PCDHGA3, HAP1,
C5AR2, ABCG4, SRPK3, PDC, ADAMTS13, ID2B, TSPYL1, AMELX, ZNF778, SLC22A6, GRAMD1B, EEF1B2, CFDP1, RPA2, GPR75, PIK3R4, DNAJB12, GJD2, NEU3, SYT2, GLP1R, CDKL5, MYOZ2, SLC5A2, INPP4A
